Organism: Homo sapiens
Source: Enrichr library LINCS L1000 Chem Pert
Set type: genes differentially expressed after treatment with a drug or compound
Resource: https://clue.io/

Up-regulated or higher (86):
- TNFRSF10B (TNF receptor superfamily member 10b)
- PLBD1 (phospholipase B domain containing 1)
- JUP (junction plakoglobin)
- TGM2 (transglutaminase 2)
- BNIP3L (BCL2 interacting protein 3 like)
- DEFB1 (defensin beta 1)
- HLA-DQA1 (major histocompatibility complex, class II, DQ alpha 1)
- SPATA20 (spermatogenesis associated 20)
- ACYP2 (acylphosphatase 2)
- IFI27 (interferon alpha inducible protein 27)
- QPCT (glutaminyl-peptide cyclotransferase)
- NCF2 (neutrophil cytosolic factor 2)
- FOSL2 (FOS like 2, AP-1 transcription factor subunit)
- H2BC5 (H2B clustered histone 5)
- YPEL5 (yippee like 5)
- ABCC5 (ATP binding cassette subfamily C member 5)
- S100A11 (S100 calcium binding protein A11)
- ATP6V0E1 (ATPase H+ transporting V0 subunit e1)
- MME (membrane metalloendopeptidase)
- KDM6A (lysine demethylase 6A)
- TIGAR (TP53 induced glycolysis regulatory phosphatase)
- CFB (complement factor B)
- PTPRE (protein tyrosine phosphatase receptor type E)
- PTN (pleiotrophin)
- TRIM22 (tripartite motif containing 22)
- GNPDA1 (glucosamine-6-phosphate deaminase 1)
- CYFIP2 (cytoplasmic FMR1 interacting protein 2)
- FZD7 (frizzled class receptor 7)
- LAMA5 (laminin subunit alpha 5)
- RPS27L (ribosomal protein S27 like)
- MAF (MAF bZIP transcription factor)
- H2AC6 (H2A clustered histone 6)
- MAFB (MAF bZIP transcription factor B)
- KCNMA1 (potassium calcium-activated channel subfamily M alpha 1)
- TNFRSF21 (TNF receptor superfamily member 21)
- SCNN1A (sodium channel epithelial 1 subunit alpha)
- TLE1 (TLE family member 1, transcriptional corepressor)
- CCND2 (cyclin D2)
- GM2A (ganglioside GM2 activator)
- STAT3 (signal transducer and activator of transcription 3)
- AMACR (alpha-methylacyl-CoA racemase)
- GRN (granulin precursor)
- CEMIP (cell migration inducing hyaluronidase 1)
- MLLT11 (MLLT11 transcription factor 7 cofactor)
- REG1A (regenerating family member 1 alpha)
- H2BC21 (H2B clustered histone 21)
- GADD45A (growth arrest and DNA damage inducible alpha)
- RASSF2 (Ras association domain family member 2)
- LCN2 (lipocalin 2)
- OLFM4 (olfactomedin 4)
- MN1 (MN1 proto-oncogene, transcriptional regulator)
- FILIP1L (filamin A interacting protein 1 like)
- YBX3 (Y-box binding protein 3)
- ABCA1 (ATP binding cassette subfamily A member 1)
- JAG1 (jagged canonical Notch ligand 1)
- FCER1G (Fc epsilon receptor Ig)
- WT1 (WT1 transcription factor)
- KDM3A (lysine demethylase 3A)
- ZMAT3 (zinc finger matrin-type 3)
- IFITM1 (interferon induced transmembrane protein 1)
- HBP1 (HMG-box transcription factor 1)
- FDXR (ferredoxin reductase)
- COL4A5 (collagen type IV alpha 5 chain)
- TXNIP (thioredoxin interacting protein)
- CDKN1A (cyclin dependent kinase inhibitor 1A)
- PRKD1 (protein kinase D1)
- BIK (BCL2 interacting killer)
- BCL2L1 (BCL2 like 1)
- SORBS1 (sorbin and SH3 domain containing 1)
- SLC44A4 (solute carrier family 44 member 4)
- ACP3 (acid phosphatase 3)
- HSPB8 (heat shock protein family B (small) member 8)
- CTSH (cathepsin H)
- SELENOP (selenoprotein P)
- GPR137B (G protein-coupled receptor 137B)
- SEMA6A (semaphorin 6A)
- POLD4 (DNA polymerase delta 4, accessory subunit)
- CD9 (CD9 molecule)
- CD24 (CD24 molecule)
- TRIB2 (tribbles pseudokinase 2)
- GULP1 (GULP PTB domain containing engulfment adaptor 1)
- ABCG1 (ATP binding cassette subfamily G member 1)
- TPP1 (tripeptidyl peptidase 1)
- SAT1 (spermidine/spermine N1-acetyltransferase 1)
- IGFBP3 (insulin like growth factor binding protein 3)
- GOLGA8A (golgin A8 family member A)

Down-regulated or lower (195):
CXCL9, UBE2S, CARHSP1, CCNE2, SNAP25, KIFC1, RNASEH2A, MCM10, MCM5, BUB1, CKS2, KIF15, TROAP, CENPA, PSAT1, STMN1, CDCA8, CDCA3, SMC4, FBXO5, NIBAN1, EMP2, IGKC, RFC3, DTL,
EBP, EZH2, RFC5, MCM7, CENPF, KPNA2, HMGB2, PCK2, CDCA4, HMGB1, TYMS, RACGAP1, TACC3, BIRC5, NUSAP1, H4C3, RAD51, KIF4A, PRIM1, NEK2, SEPTIN11, CDC25A, TTK, TOP2A, ORC6,
DLGAP5, CEP55, BRCA1, GARS1, DONSON, MYBL2, CDK2, PAICS, NQO1, TRIP13, RFC4, NEMP1, EXOSC9, PCLAF, CIT, ASNS, FEN1, TMEM97, NCAPD3, DEPDC1, MYBL1, CCNB1, PSIP1, CENPN, DCK,
CENPM, CCNB2, LBR, ANP32E, MELK, CDC25B, LMO4, IGL, CHEK2, OIP5, DUT, TK1, AURKB, SMC2, IGKV1-5, POLA2, SPC25, NDC80, STC2, PLK1, MCM6, NCAPG, TMPO, NSD2, H2AZ1,
ECT2, SLC7A5, XPOT, PRC1, PBK, VRK1, ASPM, FANCI, CDT1, CDK1, DHFR, MAD2L1, MCM3, TSPAN13, CDC7, SHMT2, CENPE, SHCBP1, KIF20A, RRM2, MTHFD2, MBP, MIS18A, LAPTM4B, PHGDH,
GABBR2, BLM, KIF23, KIF11, HELLS, GINS1, ASF1B, NEIL3, CHEK1, RRM1, CDC20, MKI67, CXCL10, NTRK2, RAD51AP1, FOXM1, NCAPH, YKT6, APOBEC3B, ESPL1, H2AX, SPAG5, MCM2, TIMELESS, PTTG1,
PKMYT1, DSCC1, ZWINT, HJURP, LMNB1, GATA3, ZWILCH, KIF18B, EFEMP1, NFIB, PLK4, CDKN2C, CENPU, CCNA2, UBE2C, CHAF1B, RBBP8, DEK, DBF4, PIMREG, TUBB, ARL6IP1, ELOVL6, EIF4EBP1, FANCG,
GTSE1, CDKN3, RANBP1, NCAPG2, CLIC4, CDC6, MCM4, LMNB2, HMMR, CEBPG, CAV1, UCHL1, ATAD2, TPX2, CKS1B, POLE2, EXO1, CDC45, RFC2, GINS2

Gene set: LJP006 LNCAP 24H-mitoxantrone-0.37
